# CRCGN014_HEPG2_3H:I12

Organism: Homo sapiens
Source: Harmonizome dataset Carcinogenome Chemical Perturbation Carcinogenicity Signatures
Set type: small molecule perturbation
Association: gene-small molecule perturbation associations by differential expression of gene following small molecule perturbation
Measurement: gene expression by L1000 assay

mitoxantrone 5.0 um perturbation at 3 h in HEPG2 (Carcinogenome)

Increased expression (170):
CYCS, KCNK1, ANO1, FAIM, ABCC5, CCDC85B, GET1, E2F2, EVL, C2CD2, PNKP, TIMP2, CRTAP, NOSIP, NUP133, PRCP, CETN3, CSK, P4HTM, STIMATE, DIPK1A, MCOLN1, PLS1, SIDT1, PPARG,
RSU1, NTM, HERC6, HDGFL3, CTSL, PTGS2, MSRA, STAP2, RPS6KA1, NUCB2, FIG4, PARP1, STUM, PEX11A, GALNT12, BHMT2, COPZ2, ACOT9, PLOD2, AP3B2, ITGAE, SP140L, MAP7, DDX42, NIPSNAP1,
LAGE3, DECR1, CRIPT, SKIC2, PCCB, SNAP25, COTL1, SLC16A4, ECH1, NPRL3, CEBPZ, TMEM176A, CDK6, SCRN1, DHRS7, PIK3C2B, EPS8L2, RIMBP2, NCAM2, CPLANE1, VEGFC, VPS28, PECR, HOXC10, PRKCH,
ELP4, GHRH, PHKA1, THOC7, HACD3, LLGL2, BZW2, SNX7, RRAS, C5, ADGRF1, TREM1, ACOX1, MBOAT2, VAMP5, TAOK3, PROS1, IFT20, GNAI2, SKIC8, PIGK, GOLT1B, BBOF1, ANO10, ADGRE5,
PDE6D, HPCA, AKR7A2, WDR41, DNAH7, ILK, MNAT1, PROCR, FAM149A, HIGD1A, MPV17L-BMERB1, ETFA, PHF21A, TBC1D1, INPP4B, INTS3, ACTR3, CYP2E1, GID8, STXBP2, EML3, FKBP1B, PPIE, OXCT1, INTS8,
CAP1, OSBPL10, SDHB, CARMIL1, MRAS, SEC61B, ATP6V0B, PSMB9, HOXC8, SNRPN, RPL39L, TIMM22, TRPM2, SLC28A1, CRYZ, B3GNT3, INPP5F, LYRM1, ISOC2, PREPL, LDAH, LILRA4, TMEM176B, TBCA, IGFBP3,
COPS7B, VOPP1, BICDL1, SLC14A1, TMEM50A, HSD17B10, ACKR3, ERGIC2, ATP6V0E1, ELOVL6, KIAA0319, TGFB3, RABEPK, PLEKHA6, STAMBP, SLC29A2, PPP4C, RPIA, RALGPS1, FOXO4

Decreased expression (143):
MYC, NFKBIA, FASTKD5, IER3, DNAJB1, IARS2, TRIB1, CCNB2, RFC2, DUSP6, RPP38, DDIT4, CEBPA, ARID5B, TRIB3, CD320, ZMIZ1, CDKN1B, KLHL21, ADO, CCDC86, KEAP1, ZNF586, SUV39H1, DCK,
YTHDF1, SCAND1, OXA1L, RGS2, FOSL1, ID2, ZBTB35, TBC1D31, TXLNA, CEBPG, ZW10, SLC35F2, CDC25B, ALAS1, POLR2I, SETD5, BYSL, ABT1, TRIM13, ANKRD10, CGRRF1, ABCF1, NOP2, RBM15, KIF14,
HSPA1B, CCNJ, CDC42EP4, MGA, CTCF, ZNF146, ZCCHC2, ABL1, PRPF38B, NIP7, MED17, TBPL1, ZNF574, CEBPB, RFWD3, RNF139, FBXO5, RNF31, ASPM, CDK7, TBCB, NCK1, RIOX1, ZNF212, MAT2A,
GRWD1, AAR2, NOP16, NFE2L2, IER2, NUP62, TIPARP, PPRC1, FAM193A, CAPNS1, SPTSSA, ID1, TXNDC9, NOP56, AKAP17A, TLCD3A, NKRF, VCPKMT, SEC24B, POM121C, CPSF7, LIN37, EFNB1, TNFRSF1A, TMEM147,
PDCD5, VDAC1, BAZ1A, ISOC1, SAV1, FBXL12, MSH6, LOC124907782, CTDSP1, MT-ND5, BIRC2, SLC25A13, TBCC, SLC25A46, CPTP, SPRY2, ELF2, ZNF318, SDHAF1, ZNF281, BRD1, THAP12, MED9, CLPX, NAA16,
AP5S1, KMT5B, E2F8, PARP2, TMEM11, SCGB2A1, STRN3, LSM14A, LRFN3, POLR1G, URB2, TBX3, USPL1, DENND10, SQSTM1, SNIP1, SMG8, ZNF140
